Organism: Homo sapiens
Source: KnockTF
Method: differential expression after knockdown or knockout of a transcription factor or cofactor; direction is not given

Most changed genes, in the source's order (500):
ZNF99, ADGRL4, TFDP3, LRRN1, DKK1, SI, RBM24, CD69, CFAP90, GALP, LOC253573, ELOVL3, LOC440704, SPDYA, KIAA0087, SHISA3, PCDH8, ARMC2, CCR7, PNPLA5, FES, TKTL2, GML, KRT27, FGF20,
OR2A4, CAPN14, EPYC, CPB2, AKR1D1, MEP1A, BMX, CALHM4, CPO, TAS2R41, GARIN6, FGFBP1, PF4V1, ZNF649, LOC285627, DPYS, VEGFC, MOS, PRKG2, DDX19B, SHISA6, PCDHGB7, BEST2, CXCL13, NPVF,
CD1B, VCAM1, MRPL45P2, ZBTB8B, DRD1, ST6GALNAC3, SLC12A5, OR2L13, PNMA8A, MAGEA11, PCDH11X, COL15A1, ZMYND12, GC, ZNF667, TREML1, ALKAL2, LOC401052, ZSCAN1, DNAJB7, H1-8, SPIC, IL38, GJB2, PNLIPRP3,
FCGR1A, GYS2, CYP27C1, RCVRN, SIRPD, HSD17B3, NID2, PDZK1, TCEAL7, TYRP1, ZNF662, C9, CNTF, COL21A1, CARD18, WBP2NL, ZFP2, HCK, USP44, NR2E1, AGXT2, ABCD2, ASGR1, KRTAP4-3, SNAP91,
ALDH8A1, TSPAN8, CDR2L, TET1, DEFB132, LOC100130705, H4C7, IL2, C20orf96, CCDC160, NRSN1, TCF24, KIF2B, MEPE, AMBN, SLC38A4, SCNN1B, LMTK3, MS4A14, FHOD3, CCDC89, WNT2, SOX30, SST, TLR5,
SLC34A2, NUDT12, IGDCC4, LOC441454, OLIG3, SERPIND1, RILPL1, WFDC12, DUOX2, CABCOCO1, INTU, MATK, OPRK1, GALR1, DSEL, SORCS3, SPRR2B, IFIT1, ZPBP2, CIMIP2B, CALY, CXCL6, IL13RA2, POGLUT2, FGR,
GRAMD2A, ZNF408, MC3R, ATP8B5P, SLC5A4, PROC, TMPRSS12, TMPRSS11D, PLA2G7, CD2, ZNF517, SYCP2, LILRB2, NANOS2, POR, TRIM58, ENOX1, H3-4, PABPC4L, C1R, HOXD11, MEIS3P1, GOT1L1, C22orf15, LRRC19,
CBLN1, OR5P3, TEX101, LEMD2, ODAM, SLC17A6, PRSS55, STEAP4, HOXD12, TTLL13, GIMAP2, MATN3, C5AR1, CTCFL, CCDC110, TMEM207, CD33, RADIL, TMC7, FAM171A1, NEUROG1, LINC02381, ADCY6, TEX13B, ASB5,
SIGLEC16, ZIC3, CMPK2, ZBTB12, CRYL1, PHACTR3, FOXJ1, TRIM71, KCNN2, CCR4, CBR3, OR1D2, PGLYRP2, IL22RA1, PIK3C2G, C10orf71, CD207, ACTRT2, C8B, BTF3P11, ACBD4, ASIP, ADRA2C, ZNF470, LOC93432,
KLHL25, CLDN8, SIRPB2, DCAF12L2, HBBP1, PPM1J, POPDC3, GNRH2, ROR2, CHRNA9, ELMOD3, C2orf81, NACC2, SALL1, HS3ST6, S100B, ZC3H11D, GCK, RFPL1, TIGD6, PHEX, CHRM2, FBXL19, H3C11, ATCAY,
P2RY1, TAFA4, LEMD1, LY6G6E, DISP1, SOFU1, BBOX1, RAB9BP1, FZD7, CDH5, ADGRG7, CPN2, TRPM1, CTTNBP2, GEM, MEIS1, CFC1B, ANXA2P1, NAGS, ATP12A, GABRP, DACT2, HOXD13, GAS2, EXD1,
PLXNB3, TBX15, PLA2G1B, VSIG4, ADH1A, DCDC2, CES5A, TEK, ZSCAN4, TAS2R16, MYL1, TPD52L1, GPR45, SLC39A12, CSNK1A1P1, PSG7, ARHGAP36, INSYN2A, UGT2B15, OR51B6, CTXN1, SNAI3, LCN15, CALR3, HOXA2,
PTPRG, TCP10L3, PDHA2, SIAH3, HTR2B, GSTA3, DMBX1, CNPY1, TARS3, CDC14C, CHPF, PTDSS2, RD3, CHRM5, LRG1, DUSP21, SYT8, BOK, CRYBA4, LANCL3, TTC23L, GRTP1, SH2D2A, SERPING1, LOC388942,
NPDC1, DYNLT2, LOC284578, MAGI2, ADAMTS3, PLD5, OR5H1, ALX4, LRTM2, ZNF204P, P2RY12, SLC5A7, IL21, ADAMTS20, SEMA5B, C4orf36, CABP2, TMEM179, PMS2P4, OPALIN, CYMP, SNORA65, PSKH2, INSYN1, PCDHAC2,
SPATA8, FOXF2, LOC402160, POTEM, ACMSD, HYMAI, MGC16025, C20orf173, CAPN9, NOD2, FLT3, TTC29, IL12RB2, CYP4X1, KLK5, SPATA46, RPL3L, ZDHHC11, EFEMP1, MXRA5, SOCS6, ABCC12, NIBAN1, KIRREL3, TMEM102,
ELAPOR1, LRFN3, SULT1E1, KCNN1, GYPE, LRRIQ1, BHMT2, TNFSF4, ASCL2, TLL2, NLRP9, SLC4A2, SMAD7, SOST, PTGS2, LRRTM1, MPPED2, PID1, PROP1, OIT3, MYH16, MOCOS, MAB21L2, MAMDC2, SELENOP,
USP53, SPATA22, ZNF28, IFTAP, RIPPLY1, CNIH3, CDH15, EPHB1, RPE65, TNFSF13, QPCTL, SHE, TRAF2, DHH, KRT37, LOC153910, CXCR1, CCDC9B, TMEM45B, SLC26A3, CHRDL2, PLAT, BATF2, HPR, ZSCAN23,
ARHGAP31, SPAG17, GFPT2, RBP3, SLC10A4, VIL1, ATP6AP1L, GALR3, NEK5, NBPF4, ATP8B4, ZNF543, SLC6A3, SNX9, LY6G5C, CLCA1, FOXS1, SYTL4, CALB1, TREM1, ADGRB3, GMPR, RPGRIP1, PLCZ1, LAMB3,
PROZ, FGD1, PCDH15, CDC42EP4, KRT19, KLRD1, FFAR2, CIMAP1C, KCNIP1, KRT6A, CRYGN, EGLN3, REM2, PPFIA2, LHX1, CXCL10, PGAM2, RIT2, SPMIP2, PKP3, RHOV, KRT18, FEZ1, CACNA2D1, IL34,
ENKUR, TMPRSS11E, GLDC, ULBP1, ITPKA, S1PR3, TMEM163, NHS, SDC3, LOC339568, SELP, TMEM175, TEC, LYPD1, RNF183, ARRB2, CLEC2L, RBMXL2, DMRT3, IRGM, MYO16, KL, MYH15, AAAS, ANO3

Perturbed factor: FOXP1 (DataSet_01_209)
